# CPC006 HEC108 6H-vorinostat-10.0

Organism: Homo sapiens
Source: Enrichr library LINCS L1000 Chem Pert
Set type: genes differentially expressed after treatment with a drug or compound
Resource: https://clue.io/

Up-regulated or higher (82):
CIZ1, CTNNA1, OR1D2, AQP1, B3GALT2, GRWD1, INE1, DNMT3L, COL18A1, FZD4, ATP6V0A2, EN1, ALAS1, RIPOR1, NUDCD3, TGFB2, GNAI3, ZNF821, UCP3, LOC220594, ADARB1, AKR1C2, ARHGAP35, CA12, CA5BP1,
GOLGA1, WWC2, FBXO24, RETREG2, PPP1CC, CCNA1, ARHGAP28, CLEC4A, LAMA3, TAF9B, ZNF586, EXOG, HAB1, CASQ2, ISOC1, KRIT1, ARHGAP33, ACAT2, TGM2, KCND2, HMOX1, BBIP1, PROS1, CDKN2A, ACKR4,
DAZAP1, AP3B1, DHRS12, EDEM3, CALCRL, TBXA2R, PXN, UBR5, AHCYL2, MAP3K4, WIPI1, IGFBP2, DTNA, SLC17A7, SLC22A17, RAB3GAP2, NPC1, BAIAP2, PDIA6, KIF18A, ARF3, CYP21A2, APBB2, EPHA3, IGFBP1,
IDH3B, CAPN9, CYP1B1, DST, BIN3-IT1, PTPRC, COPS7B

Down-regulated or lower (90):
DENR, GPR137, ATXN10, HLA-DRA, NUS1P3, ARHGEF7, EPO, COA1, CCZ1, DNAJC4, CDC5L, AASS, BCKDK, FBXW10B, EHD1, SH3BP5, AURKA, ACTR5, ZC2HC1C, ATP5PD, RFX5, HDGFL3, EIF3G, RECK, BCL10,
SGF29, ADH5, CALML3, RBM12B, UTP25, CCNG1, HILPDA, DOK4, STAT5B, BRF2, HRC, ERAP2, C10orf88, ADGRE3, GABRR2, FBLN1, FOXI1, BRCA2, CD28, AP1M2, PTPRF, GINS1, IPPK, MMP2, DAXX,
CALML4, TMEM258, HIF1A, ITGA2B, JMJD6, BCAT2, DDX18, BBS4, DOK2, FTSJ1, CASP3, EPS8L3, EIF4A1, AASDHPPT, ARHGAP25, PCM1, GET1, AKT3, NR1H2, MAPKAPK2, CTSE, PLA2G2E, KDSR, NOSIP, AHR,
HHEX, KLHL27, CYP2A7P1, ERLIN1, ATP9A, KRT4, ASGR2, SCP2, DMAC2L, GAA, AIMP2, GNAT1, ATP6V0C, CLN8, TNPO2
